Organism: Mus musculus
Source: Enrichr library HDSigDB Mouse 2021
Set type: gene signatures collected for Huntington's disease research
Resource: https://www.hdinhd.org/

Genes (576):
Map1b Rasa1 Nqo2 Slu7 Actn4 She Gys1 Actn1 Tmem161a Pde4dip Hipk2 Rxrg Igbp1 Aplnr Nab2 Tjap1 Klf5 Luc7l2 Tmpo Angptl2 Art5 Gga2 Tzmp1 Akap9 Mylk
Tmod3 Stau2 Sec31a Map3k12 Prxl2c Crim1 Cyb5a Aph1a Casp12 Rom1 Stt3b Ubtf Gja1 Phlda3 Nr2f2 Tnfaip2 Appl2 Rragd Cd2bp2 Cdadc1 Klc1 Tiam1 Sash1 Cavin2 Spin1
Slc47a1 Ift122 Chodl Tmed5 Acvr2a Arpc4 Cog6 Asph Mtap Clec14a Tia1 Nfatc2 Cav2 Hpgd Pkig Mfsd1 St3gal2 Ssx2ip Tbl1xr1 Net1 Clpb Vps37c Ergic2 Kdm7a Ubp1
Zxdc Fbp2 Psd3 Chm Ctsc Sh3kbp1 Lama2 Mknk2 Noct Gimap4 Spred2 Igf2r Rnd3 Mybph Ptp4a1 Qser1 Mpz Btg1 Ccnh Igfbp7 Inpp4a Ahcyl1 Tinagl1 Tgfbr1 Map2k3
Slc38a4 Nacc2 Myl4 Tcf15 Enpp5 Kif1b Hal Ddx46 Ppp1r15b Itga6 Col4a5 Hr Dyrk1a Znrf2 Pigx Eya4 Tekt1 Svbp Scaf8 Oaz2 Eif4e3 Cebpb Hoxc8 Ndrg1 Galnt7
Tagln Hoxa10 Arap3 Sync Akirin1 Gbp7 Icam2 Tceal3 Lasp1 Rmdn1 S100a4 Mr1 Nxn Nploc4 Cav1 Nin Canx Thoc1 Gpbp1l1 Cd99 Mmd Rab11fip5 Itgav Reep3 Tmem234
Arnt Kcnab1 Tpm1 Hspb7 Scarb1 Vegfd Tceal8 Tmem123 Itgb1 Clu Mvb12b Chrna1 Ddx21 Rgs4 Tubb6 Ap3b1 Actr1b Pde4b Rtn4ip1 Rrp12 Camk1d Dapk2 Efr3a Stat5b Ppp1r1a
Prkacb Grem2 Gjc1 Wwtr1 Schip1 Myl9 Lancl1 Kcnc4 Pja1 Crkl Tom1l2 Sec63 Tbc1d1 Slc28a2b Cald1 Myh1 Kcnj8 Arl8b Ptov1 Coa5 Cgref1 Itpr1 Ccnd1 Fus Dnajc18
Txnl1 Actb Arpp21 Yap1 Ahnak Map3k5 Exoc6 Plcb4 Timp4 Sap30 Vasp Mib1 Pdlim7 Tln1 Pfdn2 Celf1 Lgals9 Nr1h2 Pde7a Plp2 Ccnl2 Zmynd11 Rcan2 Jun Uckl1
Styx Pcbp2 Syncrip Acsl4 Trdn Gdap1 Rala Elovl5 Ltbp1 Psmf1 Steap4 Trip12 Ppp6c Kcnq5 Sox17 Mpst Flt1 Sf3b1 Kmt5b Cnot6l Sema3c Popdc1 Otub1 Pip5k1a Tspan14
St3gal5 Sparcl1 Mapk9 Rnf114 Dkk3 Syne1 Sptan1 Cdc42ep3 Cox15 Notch3 Hibch Diaph1 Cbr1 Ywhaz Sat1 Eogt Musk Smyd1 Crk Ikbkg Rrad Cep68 Dnmt3a Cep19 Rgs5
Sort1 Sgcb Cyb5r3 Abcc5 Ccndbp1 St6galnac4 Sox7 Ebf3 Magix Arpp19 Hspa2 Smc4 Norad Npr2 Sfswap Zfhx3 Sult1a1 Tmed10 Fbl Pfn1 Tiam2 Ecm1 Kank3 Pfkfb2 Cp
Dysf Anxa4 Tob2 Cert1 Shank3 Usp9x Acyp1 Mustn1 Ddx6 Usp20 Ets1 Plp1 Ramp2 Rock1 Phf20 Cd274 Rbm39 Alyreffm7 Nol3 Prpf40a Adora2a App Srsf6 Adgrl4 Chmp3
Spcs2 Ndfip1 Nfe2l1 Pcmt1 Kcnb1 Rps6ka3 Csnk2a2 Mtpn Tgfb3 Agpat1 Sh3d19 Anxa11 Tceal5 Celf2 Xpr1 Hif1a Orc4 Stxbp4 Pfkfb3 Rassf3 Robo4 Calm3 Brwd1 B3galnt2 Nectin3
Slc29a1 Myo1c B2m Zc3h11a Emc10 Timp2 Krt18 Lmod2 Klf9 Adamts1 Alpk3 Gadd45a Actc1 Tial1 Tmbim1 Arhgap5 Wbp1l Rhpn2 Opn1mw Lmbr1 Sln Eng Ankrd44 Ptx3 Lnx2
Snd1 Mxd4 Rnf138rt1 Ppp1cb Lta4h Acad11 Ehd2 Zbtb7b Ercc6l2 Coro6 Bzw1 Adhfe1 Polr3e Psmb2 Cdh5 Atp8a1 Six2 Ap2a2 Macrod2 Rab40b Ak4 Cntnap2 Clcn1 Myo5a Apcdd1
Ints6 Rasgrp2 Igfbp5 Laptm4b Gpc4 Uvrag Gstm7 Bcar3 Tns1 Retreg1 Mindy1 Atp1b4 Eif3a Nphp3 Aff4 Sgcg Nrp1 Smarca5 Tjp1 Gnptab Rai14 Kdm2b Fabp4 Calcrl Rock2
Aff1 Lyn Pacsin3 Aqp1 Htra1 Qsox1 Cpd Map3k3 Fscn1 Get4 Pex5 Ormdl1 Palmd Eef2k Dtna Itprid2 Pstk Cdkn2c Cstf2 Glul Ptms Sgip1 Jade1 Vcl Amigo1
Dock9 Akap12 Ywhaq Lmo4 Atxn2 Nudt6 Vamp1 Tm9sf4 Smtnl1 Hoxd8 B3gnt2 Pigq Atg101 Tgfbr2 Bicd2 Ccdc136 Sp3 Prkce Cacng1 Map3k20 Prrc1 Cdh4 Map1lc3a Tecpr1 Pdgfrb
Evi2a Cpne2 Tspan13 Med12 Ywhag Ube2g2 Eif4g1 Vps37a Sgcd Hspb8 Myh3 Slc16a3 Tnfrsf19 Wfdc1 Grb10 H4c6 Pla2g7 Ggta1 Hipk3 Marcks Hnrnpdl Hspb2 Ank3 Marchf7 Bnip3l
Bex1 Pdxp Ash2l Wwc2 Myh11 Hnrnpa1 Ccnd2 Kif2a Elf2 Nipsnap2 Actr10 Foxk2 Tst Ldb3 Abcb7 Ube2i Gprc5b Ahr Tmem106b Tmem135 Pak1 Rbm28 Crhr2 Dennd4c Ctcf
Rraga Ube2j1 Irf1 Man2c1 Pdxdc1 Camk2d Tppp3 Atmin Ctsb Gca Dram1 Ighm Slc15a5 Panx1 Oga Agtpbp1 Rrp1 Macir Rflnb Glg1 Gbp2b Acot10 Pcm1 Retsat Coprs
Sparc H4c14 Kpnb1 Slc11a2 Rbpms Twsg1 Bmpr2 Isoc1 Rusc1 Lims1 Ddx18 Washc4 Ubxn4 Uchl1 Trak1 Gpr137b Pitx2 Plekho1 Calml4 Tspyl1 Prepl Itsn1 Armh4 Fam43a Mettl21a
Ubfd1

Gene set: Expression In Quadriceps Muscle Of HSALR 41 Myotonic Dystrophy Mice (MOE430A Array) GSE14691
Study: GSE14691
